Organism: Homo sapiens
Source: Harmonizome dataset LINCS L1000 CMAP Signatures of Differentially Expressed Genes for Small Molecules
Set type: small molecule perturbation
Association: gene-small molecule associations by differential expression of gene following small molecule perturbation
Measurement: gene expression by L1000 assay

Increased expression (34):
- SMAD3 (SMAD family member 3)
- H2BC21 (H2B clustered histone 21)
- MTSS1 (MTSS I-BAR domain containing 1)
- CDKN1A (cyclin dependent kinase inhibitor 1A)
- H2AC6 (H2A clustered histone 6)
- H2BC12L (H2B clustered histone 12 like)
- TCF3 (transcription factor 3)
- G6PD (glucose-6-phosphate dehydrogenase)
- CCND2 (cyclin D2)
- 1060P11.3
- H2BC12 (H2B clustered histone 12)
- TUBB2A (tubulin beta 2A class IIa)
- GNA11 (G protein subunit alpha 11)
- PEG10 (paternally expressed 10)
- AKAP8L (A-kinase anchoring protein 8 like)
- CA2 (carbonic anhydrase 2)
- PACSIN3 (protein kinase C and casein kinase substrate in neurons 3)
- CRIM1 (cysteine rich transmembrane BMP regulator 1)
- GABBR2 (gamma-aminobutyric acid type B receptor subunit 2)
- AP3D1 (adaptor related protein complex 3 subunit delta 1)
- HLA-DQA1 (major histocompatibility complex, class II, DQ alpha 1)
- H1-2 (H1.2 linker histone, cluster member)
- CHGB (chromogranin B)
- EPAS1 (endothelial PAS domain protein 1)
- CDC42BPB (CDC42 binding protein kinase beta)
- HERC1 (HECT and RLD domain containing E3 ubiquitin protein ligase family member 1)
- FGF9 (fibroblast growth factor 9)
- TCL1A (TCL1 family AKT coactivator A)
- TPM1 (tropomyosin 1)
- TNS1 (tensin 1)
- INSR (insulin receptor)
- PODXL (podocalyxin like)
- KDM4B (lysine demethylase 4B)
- AMFR (autocrine motility factor receptor)

Decreased expression (38):
- C1R (complement C1r)
- C1S (complement C1s)
- CCNA2 (cyclin A2)
- CDCA4 (cell division cycle associated 4)
- CDK1 (cyclin dependent kinase 1)
- CDKN2C (cyclin dependent kinase inhibitor 2C)
- CHEK2 (checkpoint kinase 2)
- DEFB1 (defensin beta 1)
- DTL (denticleless E3 ubiquitin protein ligase adapter)
- EAPP (E2F associated phosphoprotein)
- FXYD3 (FXYD domain containing ion transport regulator 3)
- GNPDA1 (glucosamine-6-phosphate deaminase 1)
- GUCY1A1 (guanylate cyclase 1 soluble subunit alpha 1)
- GUCY1B1 (guanylate cyclase 1 soluble subunit beta 1)
- HMGB2 (high mobility group box 2)
- HNMT (histamine N-methyltransferase)
- ICAM3 (intercellular adhesion molecule 3)
- IL1R1 (interleukin 1 receptor type 1)
- LPAR1 (lysophosphatidic acid receptor 1)
- MAFB (MAF bZIP transcription factor B)
- MAFF (MAF bZIP transcription factor F)
- MANSC1 (MANSC domain containing 1)
- MELK (maternal embryonic leucine zipper kinase)
- MINDY1 (MINDY lysine 48 deubiquitinase 1)
- PRDX4 (peroxiredoxin 4)
- RNASE4 (ribonuclease A family member 4)
- SELENOP (selenoprotein P)
- SERPINA3 (serpin family A member 3)
- SFRP4 (secreted frizzled related protein 4)
- TACSTD2 (tumor associated calcium signal transducer 2)
- TFPI2 (tissue factor pathway inhibitor 2)
- TM4SF1 (transmembrane 4 L six family member 1)
- TMED10 (transmembrane p24 trafficking protein 10)
- TNFAIP6 (TNF alpha induced protein 6)
- TOP2A (DNA topoisomerase II alpha)
- TSPAN6 (tetraspanin 6)
- UBE2C (ubiquitin conjugating enzyme E2 C)
- WFDC2 (WAP four-disulfide core domain 2)

Gene set: BRD-K05323277_-666_MCF7_24.0_h_10.0_um
